Gene set: CRCGN013_HEPG2_24H:C13
Species: Homo sapiens
Database: Harmonizome dataset Carcinogenome Chemical Perturbation Carcinogenicity Signatures
Description: toluene diisocyanate 40.8 um perturbation at 24 h in HEPG2 (Carcinogenome)
Set type: small molecule perturbation
Association: gene-small molecule perturbation associations by differential expression of gene following small molecule perturbation
Measurement: gene expression by L1000 assay

Increased expression (23):
PLS1, MYLK, UBQLN2, PPP1R13B, CARMIL1, IKBKE, INPP4B, HERC6, LCN2, VAT1, DNAJC15, LOC122526780, LPAR2, FZD7, IFIT1, LSR, TCFL5, ANO1, ABCC5, RIGI, PMM2, PPIC, FPGS

Decreased expression (19):
CCNB2, HERPUD1, ZNF586, PCNA, IARS2, CPSF4, PKIG, PTPRK, DHRS7, TP53BP2, PLEKHJ1, MAP4K4, TLCD3A, CDC25B, SLC7A5, ANGPTL4, HAGH, BATF, SNX11
